FUNDC1
Homo sapiens, CM4AI KOLF21J CRISPRi Gene Perturbation Atlas, Harmonizome

Up-regulated genes (282):
NAT1 CSNK2A2IP HTT GRIA2 RASL11A OR52A5 GNA15 OR10A2 KCNRG NR2E3 ZNF726 MEFV ALOX12B TUBG2 C11orf52 CD80 HAPSTR2 SMOX DENND2B ELL3 KLRG2 SPNS2 BCO1 PEAR1 C1QTNF4
ABCC9 PON1 VSIR FAM167B SNX2 GP5 PTGDR2 LDB3 NR0B1 OR56A1 EBI3 DEGS2 BMP1 LYPD1 CCNK ARHGEF25 CYP2C19 ADGRE3 ZNF324B CD226 TDRD6 UPB1 LILRB3 SRP19 OTOF
TWIST1 CDH9 APOBEC3A HIPK4 YDJC RAPSN APPL1 ZC2HC1B PTPRG HPD TRIB1 REM1 OCRL CCDC88A HBZ CNTFR AZGP1 KIAA2012 ORM2 FYB2 ABCA4 TNFSF15 PCDHB4 RABGGTB IL11
LPO CLK1 GPR35 TBX1 EZHIP TBPL2 TNFRSF19 DHH OIT3 FGF5 EBF3 LVRN TRIP4 ATP2B3 HID1 STAB1 TRPA1 SPX PRR7 OFD1 CD300A MMP20 REM2 SCGN OR51B5
KRTAP13-4 SP100 C17orf78 CKAP2L SPMIP3 RDH8 GLYATL1B NPIPB15 SIX3 IDO2 BHMT STYK1 F2 CZIB TEKTIP1 GPR150 AQR GPR162 HNMT IFI35 CALR3 KLHL31 DERL3 IRX1 ALPK2
ATOH1 ARHGAP15 FNDC9 CLEC4G EBF2 EPOP PLEKHM3 CNKSR1 ATF1 GCA ADAM29 HES7 GAS2L2 HRCT1 POSTN MAP1A CEP295NL KCTD4 PCDHA7 DEFB131B CDKN2C NOX1 CCDC27 PRB2 ANKRD34A
CCNA1 TFEB MAP6 CD52 UBE2J2 TWF1 ITGAM C9 PLD1 NHERF1 ASB4 CXorf58 TMIE GLUD2 C11orf91 AADACL3 CDKN2B DRICH1 PADI4 ENTREP2 CANX STMN4 PCDHB12 TBX6 SERPINB6
PRSS53 PYROXD1 SLC2A2 CDH15 GRIK4 ARSH LCN15 LIMS2 CAPN9 TRPV5 TMPRSS13 TNFRSF1B GPRC5D MYF6 DPH7 RCN1 ENOSF1 PROZ CD101 CPED1 NSG2 MS4A6E CYBB SLC46A3 SLC7A9
C2orf80 FAM177B ASIC3 SERPIND1 LY6S GABRG1 C8G SIDT1 SLC13A5 IL12RB1 POF1B TMEM63A HHEX CFAP157 ADGRD1 ARG1 ANO8 CSDC2 CACNG6 UBE3D TNFRSF1A TBXT GJA9 WFDC1 HNRNPD
SOX14 GRIN2C MAGEB2 IL31RA ALX4 NPIPA8 C15orf61 CATIP FGF20 CRB1 NYAP2 CTRL KLHDC8A ZBTB47 TRPM1 CENPV SOST SNTN DHRS4 SLC26A1 PRAP1 NCKAP5L ZNF436 SPMAP1 GLIPR1L2
NEU4 NDUFS3 AGXT2 HSPB9 TMEM238L ELMO2 SPATA25 HDAC7 SHISA7 PDLIM7 NRIP2 VWA7 DHX36 ZAR1L GPD2 FAM107A AQP6 PAX5 TEX29 PRRT1B IRF5 LRRC59 TICAM1 AHCYL2 GCOM1
ITGB7 AK9 CHRNA6 PCDHGA9 KSR2 CCDC170 RSPO3
